# Rorc Disruption Fg Pancreatic GSE126537 1

Organism: Homo sapiens
Source: Enrichr library RNAseq Automatic GEO Signatures Human
Set type: genes differentially expressed between conditions of a GEO RNA-seq study

Up-regulated or higher (250):
H2BC21, H4C15, TIMCC, INSYN1, CASD1, HINT1, EPC1, COA4, TOR3A, RBM5, BRPF3, KRT5, NCOA5, BIRC2, CPNE1, THAP12, CCNA2, LTB, UNG, NBPF1, DEPDC1, RBM3, RCC1, NEU1, NKTR,
TRIM22, MYL6, CCL2, ACAT2, PBDC1, SHLD2, ANGEL2, ZNF280D, H2AC6, NDUFA1, KRT15, MPHOSPH9, C19orf48P, CDCA3, SMIM10L1, ATF5, ERVK3-1, CHCHD7, UFC1, TP53I3, SLC35D1, DDX39B, CCAR1, CEP295, ANKRD49,
NMI, GNPDA1, KHDC4, PHF19, TCEAL1, EPC2, TMA7, STAG3L2, ZBTB35, WTAP, CENPK, ZWILCH, ENY2, PARPBP, TMEM237, ID2, TRA2B, RBBP8, CCNB1, ADI1, SMYD2, TSN, PCNX4, DSN1, PDPN,
MGAT2, IL6ST, ARHGAP29, DLL1, MCOLN3, EEF1B2, PPP1R8, SAA1, SRSF10, FBXL3, CLN6, RCN2, TCTA, MED21, SRSF3, PIGW, SRM, RCHY1, HMGN2, PPIH, NUDT15, PSME2, NEMP1, EFNA1, KAT2A,
AC138969.4, GTF2IRD2B, WDR5B, FKBP11, NBN, POLE4, BEX3, ARL4A, OIP5, TAF9, NOP56, CMTR2, MCM9, ZBED3, CDCA7, CYB5D1, TIAL1, GTPBP8, FAIM, SERF2, PEBP1, CDK4, USP1, CLDN2, C5orf24,
NETO2, FGF18, SVIP, LANCL2, TFAM, STAG3L4, SLC35A5, ABCE1, ZZZ3, B3GLCT, TMPO, VWF, REEP5, RELB, NSMAF, GTF2IRD2, GTF3C6, SEPHS1, ZNF33B, HMGN1, PSMB10, SERPINH1, EPM2AIP1, DHFR, STMN1,
NME2, NDUFB1, PARVA, QTRT1, SRSF8, TRA2A, RNF144A, LYRM2, PCSK6, CROCCP2, CCL28, NIPAL2, BORCS7, COA3, ERH, GINS2, IVD, ABO, GINS1, TAX1BP3, H2AC19, SYT8, KIAA1328, ASNSD1, HMGB2,
COPRS, FLVCR1, NDC80, H2BC12, ZNF202, FUCA2, DUT, OXCT1, COX20, MRPL49, H2BC18, THOC1, MRPL15, TLR3, ZSCAN31, EHF, VMA21, MTG1, DNAJC19, STK36, TYMS, ZBTB1, IGFL1, C1QTNF6, HMGB1,
TCEAL9, WDR73, H2AC25, ARHGDIB, ATP5MF, AJUBA, PDE7B, ZNF655, ABHD16A, HERC6, MEST, PRPF3, HOXB3, HMGN3, PM20D2, DNAJC9, ENOSF1, IFT172, FAM13B, CHD3, HMGB1P5, CFLAR, RNASEH2C, MRPS7, POLE3,
PCNA, LTO1, RBM4B, ARL14EP, PARP9, TNNI2, CEP43, PLSCR1, PCLAF, NTF4, STAT5A, TADA2A, DBI, FAM111A, SULT1E1, AP000347.2, PKDCC, ZBTB26, NNMT, COQ2, MGP, MANEAL, INTS14, CENPN, ING5

Down-regulated or lower (250):
G6PD REEP6 MAOA PTPRH NFE2L3 HSPB1 ALDH1L1 MVP EML2 TSPAN7 GRAMD1B PCDH1 TWF2 NTSR1 SH3PXD2B HSPA1A SEMA6A RHOF ITGA3 PRKCD ENO2 IER3 VAT1 GSTM3 VSIR
AC090094.1 GPR153 SERPINE2 CYFIP2 CALHM3 AKR1C3 S100A14 SSC4D TUBB4A SLITRK4 CDH1 SHANK2 SULF2 LOX HPCAL1 GPC1 TNNT1 RASA4 NR4A1 KIF21B DNAAF3 ITGA6 CRISPLD2 SFXN3 FZD10
ANTXR2 ARL4C IDH2 QSOX1 TCN1 SLC16A3 PTPRS CNTN1 MAPRE3 IGSF8 STC1 C4BPA CPS1 DOP1B KCNAB2 ATP2A3 FSCN1 AKR1C2 CA12 ADGRG1 COL6A1 UBASH3B WNT7B RAB31 KRT80
NAV1 KRT6A DKK3 MACROD1 PAQR5 TMBIM1 SLC67A1 COL6A2 GDPD5 ADAM19 PLXNB3 FGFR4 LAMC2 PDLIM7 MDGA1 TNFRSF21 SH3BP4 HES2 NID2 TNFSF9 COL18A1 CSPG4 GAA COL4A2 ESPN
CAPN2 TRIM16 PYGB TGFA IER5 TP53I11 ADAMTS7 ABLIM3 FXYD6 TIMP2 GSN GNAI2 LOXL2 ABCC3 SACK1A EEF1A2 SLC6A6 MAP1B PECAM1 RHOU GJA1 CRAT GNG4 LMNA MN1
NOVA2 SEMA3B B4GALNT3 PAM CGN L1CAM CKB TKT PIM1 OLFML2A IGSF9 IRS1 KLF9 SLC6A8 CEMIP FGFRL1 ADAMTSL4 CDCP1 SEMA3F AVPR2 CCDC69 ASPH ANXA10 CYP2S1 EDAR
MFGE8 AHNAK2 TIMP4 PFKFB4 PFKP MMP15 FN1 HAS3 TJP3 RASA4B ANXA6 PPP2R2C KIF3C FCHO1 SLC45A3 SOX4 SLC27A1 PTPRF CIB2 EREG ALDH3A1 NOTCH3 ALAS1 PMEPA1 KCNH2
NR1D1 MAPT PRAME S100A10 ANKRD50 SLC29A4 HID1 CPM PHLDA1 P2RY6 OAF PLXND1 ITGA2 GPX3 SH3PXD2A SCN4A ABCD1 ITGA1 COL5A1 FA2H TMPRSS4 DES ATP2B4 ITGA5 FBLN1
LBH PLAUR MLLT11 SIPA1 CES1 CYP24A1 ST3GAL1 KRT16 SLC29A1 CYP26B1 LGMN MYH14 EMP1 VASP PLAT GSTM4 INPP5D ZMYND8 C1orf116 NIBAN2 ITGB5 NDRG1 CLMP ABCA3 RAP1GAP
EGLN3 GPRC5A CDKN1A SCNN1A DGKD FAM171A2 CHST11 PFKFB3 EGFL7 SMOX PYGL COL4A1 N4BP3 CLIP2 SH3RF3 PGF ARNT2 DUSP9 BCOR CAPG ZNF217 GM2A LYPD3 ASMTL EPHB2

Study: GSE126537
